Gene set: CPC006 A549 6H-BRD-K02113016-44.4
Species: Homo sapiens
Database: Enrichr library LINCS L1000 Chem Pert
Set type: genes differentially expressed after treatment with a drug or compound
Resource: https://clue.io/

Up-regulated or higher (48):
BCLAF1, ARFGEF1, CNOT3, HBB, CASKIN2, CCDC177, APEH, GRID2, HAB1, PROS1, CBLL1, APMAP, PTK2B, ACAA2, CD81, IFI44L, HLA-DRA, ERGIC3, TANC2, AMDHD2, INF2, CDH17, ABCC6, KCNK5, ADH5,
ACSF2, ASRGL1, ARL4A, ARID1A, KCNF1, CNOT8, CDC14B, TMEM230, DDB2, GNAI3, AASS, CDHR1, NPHP4, CCKAR, DHRS12, ING1, SLC5A6, UTP25, DGCR6L, ATXN7L1, ABCC8, ELAVL2, FBXO11

Down-regulated or lower (18):
ABCB6, ADK, ASB1, ASPH, B4GALT7, CDC14B, DAXX, EHMT1, GFI1B, HCG4B, HROB, KDM3A, NENF, NSDHL, OXCT1, RBCK1, RPN1, SPDL1
